Organism: Homo sapiens
Source: Enrichr library LINCS L1000 Chem Pert
Set type: genes differentially expressed after treatment with a drug or compound
Resource: https://clue.io/

Up-regulated or higher (57):
ADRA1A, ADRA2A, ADRA2B, AHCYL2, ALDOB, APEH, APOBEC3A, APOE, ARFIP1, ASCL1, ATP6V0E1, BCAP29, BCL6, BMP8A, BTBD2, BTF3P11, BUB1, CCDC144A, CD4, CD58, CDK10, CREBBP, CYP1A2, DYRK1B, ETF1,
GABBR2, GLP2R, GRWD1, H2BC8, HBS1L, IGFBP1, IL16, IL1R2, INF2, ING1, ITGA2, ITGAE, L1CAM, LAP3, LGI1, NOL3, NPAS2, NPRL3, NRSN2, NRTN, PDE6G, PPP1R17, PTH, RASGRF1, RRN3,
SHTN1, SLC25A4, SORBS3, TBX10, TRIM13, ZNF451, ZNF813

Down-regulated or lower (49):
ABCA5, ABCA6, ADAM23, ADI1, AGPAT4, AKIRIN2-AS1, AKR1A1, AKT1, ALX3, ANKRD12, ANKRD49, ASB1, BHLHE40, C2CD2, CARMIL1, CDC16, CDKN2D, CHD7, CLEC4M, CMAS, CPNE6, DBN1, DFFB, DYRK1B, EIF4EBP1,
EPHB2, GFI1B, GNPDA1, GPR137, HTR5A, KDELR2, ME2, MELK, MVB12B, NOS3, NPC1, NR3C1, OXCT1, PPWD1, PRKCD, PROS1, PRPF18, PSMB5, PSME2, RNMT, SH3BP5, STMN1, TP53BP2, XBP1

Set: CPC017 A549 24H-dexamethasone acetate-10.0
